Gene list: BRD-K74667984
Species: Homo sapiens
Database: Harmonizome dataset LINCS L1000 CMAP Chemical Perturbation Consensus Signatures
Set type: small molecule perturbation
Association: gene-small molecule associations by differential expression of gene following small molecule perturbation
Measurement: gene expression by L1000 assay

Increased expression (1):
- DCUN1D4 (defective in cullin neddylation 1 domain containing 4)

Decreased expression (8):
GAPDH, ADAM3A, SPRYD7, TRMT9B, RAG2, ANKRD36BP2, ZNF214, BMP15
